Gene list: CPC006 VCAP 6H-BRD-K73319509-40.0
Species: Homo sapiens
Database: Enrichr library LINCS L1000 Chem Pert
Set type: genes differentially expressed after treatment with a drug or compound
Resource: https://clue.io/

Up-regulated or higher (59):
NCR1, NPRL3, LOC145678, BCL2L10, KCNJ14, JPT2, TBC1D1, BMP3, CPNE3, CAPG, HUS1, GRIK1, ZXDB, BAX, ABI2, ABAT, CYLD, ENTREP3, AURKA, CCDC144A, AP1S2, NRF1, C6orf47, ALDH7A1, ZWILCH,
ITGA4, MTMR7, CDC14B, IGHM, CAPNS1, ANGPT2, RRP1B, HUNK, BCAP29, CLN3, HNRNPH2, INF2, SPICE1, KCNJ13, MRPL24, CLIP1, XK, ATG12, KARS1, SOS2, CAPRIN1, CNOT7, TAX1BP1, TAPBPL, ZXDC,
ABCA1, IDH3G, ATP2B3, ZWINT, INPP5B, IMPG1, KLHL27, ENDOU, IL16

Down-regulated or lower (30):
GNA15, FGA, APBA1, CHRNG, FBXO38, DNAJC1, NOS2, ATP7A, MYC, ARFIP1, CASC3, CAMK2G, CRY2, CD3E, ATF4, IGFBP1, ARHGAP28, OTUB1, NMT1, KEAP1, FGFR2, CYP51A1, BACH1, IGFBP2, CADM4,
ARHGAP35, GRIN2C, GOLPH3L, NIPSNAP1, ADAMTS2
